c-Kit-IN-1_Hs 766T
Homo sapiens, Harmonizome dataset Tahoe Therapeutics Tahoe 100M Perturbation Atlas

c-Kit-IN-1 perturbation in Hs 766T cell line (Tahoe Therapeutics)

Set type: drug perturbation
Association: gene-drug perturbation associations by differential expression of gene following drug perturbation
Measurement: gene expression by RNA-seq

Increased expression (100):
- PALM2AKAP2 (PALM2 and AKAP2 fusion)
- GRB10 (growth factor receptor bound protein 10)
- MACF1 (microtubule actin crosslinking factor 1)
- SLC35F3 (solute carrier family 35 member F3)
- PTK2 (protein tyrosine kinase 2)
- PLEC (plectin)
- ATP13A3 (ATPase 13A3)
- PODXL (podocalyxin like)
- F3 (coagulation factor III, tissue factor)
- NUP58 (nucleoporin 58)
- MTSS1 (MTSS I-BAR domain containing 1)
- B4GALT5 (beta-1,4-galactosyltransferase 5)
- CPEB2 (cytoplasmic polyadenylation element binding protein 2)
- SPAG9 (sperm associated antigen 9)
- RAI14 (retinoic acid induced 14)
- DST (dystonin)
- KMT2C (lysine methyltransferase 2C)
- TAF1D (TATA-box binding protein associated factor, RNA polymerase I subunit D)
- MYH9 (myosin heavy chain 9)
- SIK3 (SIK family kinase 3)
- RLF (RLF zinc finger)
- HIVEP2 (HIVEP zinc finger 2)
- QKI (QKI, KH domain containing RNA binding)
- HNRNPU (heterogeneous nuclear ribonucleoprotein U)
- BCAR3 (BCAR3 adaptor protein, NSP family member)
- FBXW7 (F-box and WD repeat domain containing 7)
- PITPNB (phosphatidylinositol transfer protein beta)
- TOP1 (DNA topoisomerase I)
- HSP90AA1 (heat shock protein 90 alpha family class A member 1)
- FRMD5 (FERM domain containing 5)
- GBE1 (1,4-alpha-glucan branching enzyme 1)
- KCNMA1 (potassium calcium-activated channel subfamily M alpha 1)
- MAP4K4 (mitogen-activated protein kinase kinase kinase kinase 4)
- PICALM (phosphatidylinositol binding clathrin assembly protein)
- PRRC2C (proline rich coiled-coil 2C)
- NAMPT (nicotinamide phosphoribosyltransferase)
- ZFAND3 (zinc finger AN1-type containing 3)
- TRIO (trio Rho guanine nucleotide exchange factor)
- ABTB2 (ankyrin repeat and BTB domain containing 2)
- ASAP1 (ArfGAP with SH3 domain, ankyrin repeat and PH domain 1)
- NRCAM (neuronal cell adhesion molecule)
- FNDC3B (fibronectin type III domain containing 3B)
- ANKRD11 (ankyrin repeat domain 11)
- BHLHE40 (basic helix-loop-helix family member e40)
- AMOTL1 (angiomotin like 1)
- ZEB1 (zinc finger E-box binding homeobox 1)
- DYRK1A (dual specificity tyrosine phosphorylation regulated kinase 1A)
- IPO7 (importin 7)
- HSPA8 (heat shock protein family A (Hsp70) member 8)
- PDZD8 (PDZ domain containing 8)
- ACTG1 (actin gamma 1)
- STK4 (serine/threonine kinase 4)
- RABGEF1 (RAB guanine nucleotide exchange factor 1)
- HNRNPA2B1 (heterogeneous nuclear ribonucleoprotein A2/B1)
- SLC20A1 (solute carrier family 20 member 1)
- ANKRD28 (ankyrin repeat domain 28)
- KCNK1 (potassium two pore domain channel subfamily K member 1)
- DOCK4 (dedicator of cytokinesis 4)
- HSPH1 (heat shock protein family H (Hsp110) member 1)
- ECPAS (Ecm29 proteasome adaptor and scaffold)
- APBB2 (amyloid beta precursor protein binding family B member 2)
- RALY (RALY heterogeneous nuclear ribonucleoprotein)
- CDH11 (cadherin 11)
- DCBLD2 (discoidin, CUB and LCCL domain containing 2)
- MKI67 (marker of proliferation Ki-67)
- NAV2 (neuron navigator 2)
- EXT1 (exostosin glycosyltransferase 1)
- SLC5A3 (solute carrier family 5 member 3)
- ARHGAP29 (Rho GTPase activating protein 29)
- NFKB1 (nuclear factor kappa B subunit 1)
- DDX56 (DEAD-box helicase 56)
- HSPA9 (heat shock protein family A (Hsp70) member 9)
- PDE4D (phosphodiesterase 4D)
- ABL2 (ABL proto-oncogene 2, non-receptor tyrosine kinase)
- MYO10 (myosin X)
- RAB7A (RAB7A, member RAS oncogene family)
- EIF3A (eukaryotic translation initiation factor 3 subunit A)
- GSK3B (glycogen synthase kinase 3 beta)
- PEAK1 (pseudopodium enriched atypical kinase 1)
- AFF4 (ALF transcription elongation factor 4)
- TXNRD1 (thioredoxin reductase 1)
- CORO1C (coronin 1C)
- SLC4A7 (solute carrier family 4 member 7)
- GNB1 (G protein subunit beta 1)
- CHD1 (chromodomain helicase DNA binding protein 1)
- LHFPL6 (LHFPL tetraspan subfamily member 6)
- BIRC3 (baculoviral IAP repeat containing 3)
- NAP1L1 (nucleosome assembly protein 1 like 1)
- ZC3HAV1 (zinc finger CCCH-type containing, antiviral 1)
- TPM3 (tropomyosin 3)
- ATP2B1 (ATPase plasma membrane Ca2+ transporting 1)
- PSD3 (pleckstrin and Sec7 domain containing 3)
- OGT (O-linked N-acetylglucosamine (GlcNAc) transferase)
- RIGI (RNA sensor RIG-I)
- FAR1 (fatty acyl-CoA reductase 1)
- NRIP1 (nuclear receptor interacting protein 1)
- RABGAP1L (RAB GTPase activating protein 1 like)
- HIVEP1 (HIVEP zinc finger 1)
- LAMC2 (laminin subunit gamma 2)
- GPHN (gephyrin)

Decreased expression (100):
GAPDH, FLNB, TMSB10, NDRG1, HSP90B1, CD55, GPRC5A, CLU, HSPA5, PTMA, AKAP9, EMP1, B2M, UBC, CEMIP, WASF2, CAV1, OGA, RPS6, SERINC3, S100A10, FN1, FOXO1, ANXA2, CUL4B,
COPB1, YBX3, RICTOR, HM13, RPLP2, SULF1, NEK7, TMSB4X, MT2A, ARL6IP1, DHRS3, RIN2, PARP4, CD99, MBNL2, PHLDB2, SLC38A2, TNRC6B, CTNND1, RB1CC1, IFITM3, IGF2, SBF2, RPS8, TIMP3,
SCD, ANXA1, LMAN1, DPYD, COL17A1, ZMYND8, ANKIB1, N4BP2L2, HDLBP, NUCKS1, PLAT, CANX, MARCKS, FSCN1, ARF4, COG6, KRT17, RPL37A, MYOF, ENO1, IFITM1, GOLGA2, LIMA1, TAGLN2, BCL2L1,
RPS3, HLA-B, S100A6, KDM5B, NUCB2, IL1RAP, ITGBL1, PPDPF, PKM, GLG1, PIBF1, GOLPH3L, ALDH3A1, RACK1, RPS27A, SEC31A, SH3BGRL3, METTL15, OSMR, MINDY2, PDIA3, TAX1BP1, RSF1, ITGA6, P4HB
